Gene set: VRK3 knockdown 96h PC3
Species: Homo sapiens
Database: Enrichr library L1000 Kinase and GPCR Perturbations
Set type: genes differentially expressed after knockdown, knockout, mutation or overexpression of the named gene
Resource: https://clue.io/

Up-regulated or higher (300):
ABCA5 ABO ACACB ACOT11 AGAP2 ANP32CP ARHGEF12 ASCC1 ATP2B3 ATXN7L3B B9D1 BANP BCOR BEND5 BLCAP CACNA1S CACNB2 CASP8 CATR1 CBLB CCDC121 CCDC28A CCT8L2 CDK7 CDKL1
CDKL5 CEP170B CERNA1 CETN3 CH25H CHMP1A CHRM3 CHRNA10 CIDEB CLUL1 CNKSR2 CNOT4 COPE COQ8B CRYBA2 CRYBG2 CSF2 CSHL1 CYB5A CYSLTR2 DAPK2 DDIT4 DGKB DHDDS DIAPH2-AS1
DLG2 DNM2 DOCK6 ECPAS EFNA2 EMX1 EPB41L5 EPHB4 EXOC6B EXOSC1 F2RL3 FAM106A FAM182B FARP2 FASLG FBXW10B FEZF2 FLJ11710 FLJ20712 FRMPD4 FSTL4 FUT5 GAB1 GBX1 GCKR
GCM1 GCNT4 GFM1 GGPS1 GH2 GIPR GJA9 GJB4 GNAO1 GNB3 GPATCH4 GPR32 GPR6 GRIN1 GTPBP1 H2BC11 H2BC13 H4C7 HAO2 HCG9 HCN4 HCRTR1 HES1 HES2 HEXA-AS1
HINFP HOXD1 HOXD3 HSF4 HTR4 IFIT2 IFNA10 IFNW1 IGH IGKC IGKV4-1 IGLV1-40 IGLV4-60 IL5RA IMPG1 INHBE INKA2 ITGAE JRK KDM3A KIAA0408 KIF25-AS1 KIR2DL1 KIR2DS3 KIR3DL1
KISS1 KLF17P1 KLF8 KLHL18 KRCC1 KRT36 LCN2 LCOR LHCGR LHX3 LINC00574 LIPA LOC100093698 LOC257152 LOC441204 LOC79999 LOXL3 LRRC1 LRTM1 MAP2K5 MAPK11 MAU2 MBL1P MCUB MEF2D
MFSD11 MGC4859 MIP MLNR MRTFA MTCL2 MUC7 MYF5 MYH14 MYL11 MYL12B MYO16 MYO7B MYOG NAGPA NCR2 NDUFAF5 NEUROD4 NIPAL3 NOCT NOP14-AS1 NPVF NPY6RP NR2E3 NRL
NSD3 OPTN OR10H2 OR11A1 OR1A1 OR1E1 OR2F2 OR2H2 OR7A10 OR7E24 OTOF P2RY10 PABPC1 PCDHA2 PCDHA3 PCDHGA11 PCDHGA9 PDE12 PDX1 PKD1L1-AS1 PKDREJ PLAAT2 PLD1 PLEKHG3 POSTN
PPIL6 PPP1R10 PPY2P PRDM5 PREP PSG1 PSG11 PSG2 PSG3 PSG4 PTGS2 PURG RAB40A RAB9BP1 RAD21L1 RAP1GAP RARB RBM38 RFPL1S RNF122 RNF34 RPL12 RPL7 RPS21 RPS28
RREB1 RSAD2 RSBN1 RXRB S100A5 SAA3P SAMD14 SART3 SCAND2P SERPINA3 SERPINB13 SERPINB6 SH2D3A SHARPIN SIX5 SLC19A4P SLC25A12 SLC25A30 SLC26A1 SLC28A1 SLC6A2 SLC9A3 SMG7-AS1 SMIM2 SMIM7
SMR3A SMR3B SNAI1 SNX3 SP2 SPATA31F2P SPICE1 SPRING1 SQLE SYP TAS2R10 TBR1 TBX1 TCP1 TDO2 TDRKH TEX10 TEX13A THAP3 THNSL1 TIGD6 TNNI3K TNRC6B TOGARAM1 TRGV5
TRIM10 TRMT44 TRPC5 TSKU TTC22 TTC38 TTLL5 USP53 VDAC2 WDR25 WHR1 WNT2B WSCD2 ZBED4 ZBTB44 ZC3H7B ZGPAT ZIM2 ZNF157 ZNF287 ZNF292 ZNF816 ZSCAN12 ZXDB ZZEF1

Down-regulated or lower (300):
AASS, ABCC8, ABCF2, ABI2, ACADSB, ACRV1, ACTR3B, ADAM17, ADAM18, ADAM20, ADCK2, ADCY10, ADCYAP1, AKAP10, ALOX12B, AMELY, ANKMY1, ANKRD26, ANKRD40, ANKS1B, APH1B, ASB1, ATAD3A, ATAD5, ATP2A2,
ATP6V0A2, BACE1, BAP1, BECN1, BICD2, BMP8A, BPY2, BRF1, C10orf88, C22orf31, C2CD5, CA5A, CABYR, CASP6, CBX2, CBX5, CCDC33, CCDC40, CCDC86, CCIN, CDC25C, CDK1, CEMIP2, CENPB, CENPM,
CETN1, CHAF1B, CHRD, CHST10, CIAO1, CKLF, CMAS, CMKLR1, CNTN5, COG2, CREBZF, CRTAP, CTDP1, CTIF, CYLC2, CYP2B6, CYP2C9, DAZL, DCAF10, DCAF13, DCAF17, DEK, DESI1, DESI2, DMC1,
DNAH3, DNAJC10, DNAJC22, DPPA4, DPY19L1, E2F1, EFCAB6, ELOVL5, EMILIN1, ENOPH1, EPHB2, ERICH1, ESRRB, EWSR1, FAH, FAM224A, FASTKD2, FCHO1, FCHSD2, FCN2, FKRP, FNTB, FOXD2, FOXM1, FXN,
GABRA3, GABRG3, GART, GATA1, GINS3, GLCE, GLYAT, GNPDA1, GNRH2, GPRASP3, GSN-AS1, GSTCD, HABP4, HCN2, HCRT, HFE, HIC1, HIKESHI, HIRIP3, HMHB1, HOXB9, HS3ST3B1, HTR1D, IFI35, IGHG1,
ILF3, ILK, INPP5D, INTS15, INVS, ITSN1, ITSN2, KANK1, KCNAB3, KCNH6, KCNK7, KDM4D, KPLCE, KRT76, KRTAP5-9, LAMB4, LARP4, LDAH, LDHAL6B, LFNG, LIG3, LILRA5, LOC388796, LOC730227, LRIG1,
LRP10, MAPK4, MBNL3, MCM3, METTL16, MOS, MRPL11, MS4A5, MTG1, MTHFD1, MTNR1A, MTNR1B, MYBL2, NASP, NCAPG2, NECTIN1, NLRP3, NME1, NOL10, NOS1, NPAT, NPHP4, NPY2R, NR1H3, NR2F6,
NT5DC2, NT5M, NUFIP1, NUP43, ODF1, ODF2, OSGIN2, P2RY1, P3H3, PAK1, PCLAF, PCOLCE, PELI2, PELP1, PEPD, PFN1, PHLDA1, PHTF2, PIDD1, PIGN, PIGQ, PKLR, PKM, PLA2G15, PLCH1,
POLA1, POLD3, POLR1F, POLR2A, POU3F3, PPIA, PPIP5K2, PPM1G, PRM1, PRPS1L1, PRUNE1, PSME1, PTAFR, PTMA, RAB28, RAB2A, RABEP2, RANBP1, RBBP4, RBM4, RCAN3, RDH8, RFX3, RGSL1, RHBDD3,
RHEB, RORB, RPA1, RPA2, RPE, RPL29, RPL3, RPL41, RPS18, RPS25, RPS3A, RUVBL1, RXYLT1, SAP130, SCAMP4, SCIN, SCLY, SELL, SENP3, SGPL1, SIRPB1, SLC22A14, SLC25A20, SLC25A22, SLC8A1,
SMAD4, SMPD1, SNU13, SOCS6, SOCS7, SPAST, SPINT3, SPTBN4, SSR2, SSTR1, SSX5, STAT1, STAT2, STAT5A, SUV39H1, TACC3, TAS2R16, TAS2R7, TBC1D29P, TIMELESS, TIMM17A, TIMM9, TLE1, TLE3, TLR6,
TMCO1, TMEM268, TNFRSF21, TOP3A, TRPC7, TSSC4, TTPA, TUBA8, UBA52, UBAC1, URB1, USP27X, WDR4, WDR76, WWOX, YY2, ZFR2, ZIC4, ZNF197, ZNF200, ZNF239, ZNF318, ZNF385D, ZNF516, ZNF638
